Organism: Homo sapiens
Source: Harmonizome dataset Carcinogenome Chemical Perturbation Carcinogenicity Signatures
Set type: small molecule perturbation
Association: gene-small molecule perturbation associations by differential expression of gene following small molecule perturbation
Measurement: gene expression by L1000 assay

Increased expression (7):
SP3, LAGE3, TAF9, METRN, CALCOCO2, RPS5, CHMP6

Decreased expression (49):
- COG7 (component of oligomeric golgi complex 7)
- MT1X (metallothionein 1X)
- MAFF (MAF bZIP transcription factor F)
- NPIPA6 (nuclear pore complex interacting protein family, member A6)
- TEP1 (telomerase associated protein 1)
- FLCN (folliculin)
- POLR3E (RNA polymerase III subunit E)
- HSPA8 (heat shock protein family A (Hsp70) member 8)
- GATC (glutamyl-tRNA amidotransferase subunit C)
- MBTD1 (mbt domain containing 1)
- XPNPEP3 (X-prolyl aminopeptidase 3)
- CHRNA6 (cholinergic receptor nicotinic alpha 6 subunit)
- MSMB (microseminoprotein beta)
- TRMT2B (tRNA methyltransferase 2B)
- RNF125 (ring finger protein 125)
- TRIM56 (tripartite motif containing 56)
- SLC17A5 (solute carrier family 17 member 5)
- XPO7 (exportin 7)
- FZD8 (frizzled class receptor 8)
- MCUR1 (mitochondrial calcium uniporter regulator 1)
- MAGI2 (membrane associated guanylate kinase, WW and PDZ domain containing 2)
- RNF19A (ring finger protein 19A, RBR E3 ubiquitin protein ligase)
- EHMT1 (euchromatic histone lysine methyltransferase 1)
- ATP8B1 (ATPase phospholipid transporting 8B1)
- ACE (angiotensin I converting enzyme)
- KATNIP (katanin interacting protein)
- HSP90AB1 (heat shock protein 90 alpha family class B member 1)
- TNFRSF10D (TNF receptor superfamily member 10d)
- KRT17 (keratin 17)
- LITAF (lipopolysaccharide induced TNF factor)
- TBC1D22B (TBC1 domain family member 22B)
- CXADR (CXADR cell adhesion molecule)
- ERCC4 (ERCC excision repair 4, endonuclease catalytic subunit)
- TGFB2 (transforming growth factor beta 2)
- TP53BP2 (tumor protein p53 binding protein 2)
- IL10RB (interleukin 10 receptor subunit beta)
- PTPN12 (protein tyrosine phosphatase non-receptor type 12)
- ABHD18 (abhydrolase domain containing 18)
- PCDHA9 (protocadherin alpha 9)
- ARPIN-AP3S2 (ARPIN-AP3S2 readthrough)
- GNL3L (G protein nucleolar 3 like)
- ETV3 (ETS variant transcription factor 3)
- PCDHGA1 (protocadherin gamma subfamily A, 1)
- CLDN7 (claudin 7)
- NAIP (NLR family apoptosis inhibitory protein)
- ZNF669 (zinc finger protein 669)
- FOXC2 (forkhead box C2)
- AFDN (afadin, adherens junction formation factor)
- EPAS1 (endothelial PAS domain protein 1)

Gene set: CRCGN015_HEPG2_48H:E19
n,n??=-diacetylbenzidine 102.27 um perturbation at 48 h in HEPG2 (Carcinogenome)
